# CAV3_KO_GDS3533_357_mouse_mammalian glands

Organism: Mus musculus (genes given as human orthologs)
Source: Harmonizome dataset GEO Signatures of Differentially Expressed Genes for Gene Perturbations
Set type: gene perturbation
Association: gene-gene associations by differential expression of gene A following perturbation of gene B
Measurement: gene expression by microarray

Increased expression (259):
ABHD17C, ABRA, ACBD7, ACTR1A, AMDHD1, AMN, AP1M2, APOLD1, ARFRP1, ASXL2, ATL3, ATP12A, ATP13A4, ATP1A4, ATP2C2, ATP6V1C2, BAIAP2L1, BCL2L15, BDH1, BEST1, BICDL2, BLOC1S3, BLTP1, BPTF, CA2,
CA6, CA7, CALCR, CALML3, CAMSAP3, CASZ1, CBLN3, CCDC102A, CCN1, CD14, CDHR2, CEL, CEP95, CGN, CHD6, CHMP1A, CHRDL2, CHRM4, CISH, CITED4, CLDN7, CLDN8, CLN3, COL9A1, CRABP2,
CRACDL, CRYBB2, CSN2, CSN3, DIDO1, DLK1, DNAJC10, DPH1, DPH5, DUSP4, DVL1, DYRK3, EARS2, EHF, EIF4A3, ELOA, ESPN, ESRP1, ETV6, FADS2, FAM111A, FAM170A, FAM20A, FAM20C, FAM3C,
FBXO27, FGD4, FGF3, FKBP11, FMO3, FOLR1, FOS, FOXC1, FOXH1, FOXS1, FUT8, GALNT18, GGA1, GJB2, GJB6, GLDC, GOT1, GRHL1, GRID1, GTF2A2, HACD1, HAND1, HES5, HHIPL2, HMGCS1,
HSD17B6, ID4, IGFALS, IGFBP2, IGSF5, IL21, INTS6L, IRS2, IRX2, IRX3, ITGA5, ITGB8, KCNIP4, KCNK1, KCNN4, KHDRBS3, KIAA0513, KIRREL1, KLC3, KLF11, KLHL33, KLK3, KRT15, KRT73, KRT83,
LALBA, LAMA1, LAMB3, LBP, LIPM, LMNA, LONP1, LONRF2, LOXL3, LPO, LRRC72, MACO1, MAL2, MAP2K4, MARVELD2, MED27, MEST, MIB2, MICALL1, MIEN1, MRPL9, MTMR10, MTMR11, MUC15, MYC,
MYO18B, MYO5C, NCOA5, NEDD4L, NEK4, NFE2L3, NHLRC3, NKX3-2, NNAT, NOL4, NOTUM, NOXO1, NPR3, NTN5, NUCB2, OGFRL1, OLAH, PARD6B, PCLO, PDCD5, PHLDA1, PI4KB, PIGR, PLAA, PLCXD2,
PLSCR1, PPP3R1, PPP6R3, PRND, PRRC2A, PRSS37, PRSS8, PTGER2, PYCR1, RAB11B, RAB4A, RAB5A, RBP1, RC3H1, REM1, RHOQ, RNASE1, RPL17, RPUSD2, RSPO1, RTKN, SAA1, SCN8A, SERTAD3, SFTPD,
SH3YL1, SHISA2, SLC15A2, SLC16A12, SLC25A15, SLC28A3, SLC2A9, SLC34A2, SLC39A4, SLC39A8, SLC5A1, SLC5A8, SLC5A9, SLC7A5, SMPDL3B, SNTB2, SNX12, SOCS4, SOWAHB, SOX3, SPINK5, ST14, STAP2, STMND1, STRC,
STX16, STX19, SYT9, TC2N, TCAF2, TCEANC2, TET3, TFAP2C, TFEC, TGFB2, THBS1, TICAM1, TJP3, TMC4, TMEM161B, TMPRSS13, TMX1, TNC, TNFSF11, TPRKB, TSHZ3, TTLL6, TTPA, TUT1, UBD,
VDR, VSTM5, WNK4, WNT5B, ZNF205, ZNF239, ZNF563, ZNRF3, ZRANB1

Decreased expression (210):
AAR2, ABCC8, ACCSL, ACSM3, ACTA1, ADTRP, AGT, AJAP1, ALDH1L1, ALDH7A1, AMTN, ANKRD54, AQP5, ARHGAP1, ARHGEF7, ASPA, ASPG, ASPNAT, ATP2A1, B3GAT1, BCAR1, BCL6, BTBD17, CAMK4, CAPN12,
CASP3, CAV3, CCDC88A, CD207, CDH3, CDK5R1, CEP57L1, CEP63, CIMIP2A, CLDND2, CLIC6, CNBP, CNNM3, CNOT10, CPAP, CPEB2, CRYBB1, CRYM, CTH, CYP2B6, DDX19B, DGCR8, DMRT2, DNASE2B, DOK4,
DRD1, DUOXA2, DYDC1, EFNB2, ELOVL3, ENO3, ESCO1, FAM135A, FAR2, FGB, FMNL2, FOXA1, FOXI1, FSCN1, FXYD7, GALNT1, GARIN5A, GARRE1, GCK, GCSH, GIPC2, GOLGA2, GPN2, GPR143, GRSF1,
GSTA3, GUCY1A1, GYS2, HAO1, HEATR6, HEY2, HK2, HPD, HSBP1, IDO1, IFIT1B, IFIT3, IFT27, IL24, ING1, INTS2, IRF7, ITIH2, KCNA5, KCNJ6, LIPG, LMOD3, LRRC69, LY6D, LYRM1,
LZTFL1, MAPK10, MDGA2, MDN1, MECR, MED8, METTL17, MGARP, MID1IP1, MLXIPL, MMD2, MPP3, MRPL41, MSC, MXD3, MYBPC2, MYH1, MYH2, MYH4, MYL11, MYOG, MYORG, MYOT, NAP1L5, NEB,
NRAP, NSUN6, OAS2, OLFM4, PCDHB4, PCNX2, PHTF2, PIANP, PIGA, PIR, PNN, PON1, PPARGC1A, PPP1R1A, PPP1R3B, PPP1R3C, PROM1, PRTN3, PSMG2, PTGDS, PTGS1, PYGM, RAB10, RALGAPA2, RALGPS1,
RARRES1, RASGEF1C, RER1, RIPK3, RNF186, RYR1, SAMD11, SFT2D1, SLC12A2, SLC15A4, SLC22A6, SLC2A4, SLC2A5, SLC35A5, SLC35G6, SLC38A9, SLC60A2, SNAI3, SPOCK3, SPRR1A, STC2, STIMATE-MUSTN1, SUGT1, SUMO3, SUZ12,
TAFA4, TBC1D5, TBX1, TENT4B, TLK2, TMEM252, TMEM94, TMPRSS2, TNNC2, TNNI2, TNNT3, TRAPPC2L, TRIM36, TRPC6, TSLP, TTN, TUBA8, UBA6, UBE2N, UCN, UCP1, UPK3A, USP18, VCAN, WAPL,
WDR33, WDR4, WFDC2, ZC3H10, ZDHHC4, ZIK1, ZMIZ1, ZNF462, ZNF580, ZNF691

Study: GDS3533
Link: http://www.ncbi.nlm.nih.gov/geo/query/acc.cgi?acc=GDS3533
